Gene set: AC-94-YX80_10uM
Species: Homo sapiens
Database: Harmonizome dataset NIBR DRUG-seq U2OS MoA Box Gene Expression Profiles
Description: Dose=10uM, Loratadine (Novartis, 3957)
Link: https://pubchem.ncbi.nlm.nih.gov/compound/3957
Set type: drug perturbation
Association: gene-drug perturbation associations by differential expression of gene following drug perturbation
Measurement: gene expression by RNA-seq

Increased expression (4):
PLK5, RPS3, TIMM8B, PYY

Decreased expression (1):
- CHST14 (carbohydrate sulfotransferase 14)
